Genes Changed In Cerebellum Of ATXN1[82Q] Vs WT Mice GSE108255
Mus musculus, Enrichr library HDSigDB Mouse 2021

Study: GSE108255
Set type: gene signatures collected for Huntington's disease research
Resource: https://www.hdinhd.org/

Genes (527):
Col3a1, Asb4, Cd28, Tenm2, Fam184b, Slc9a3, Cmya5, Kcng4, Ebf2, Tceal7, Laptm5, Ubash3b, Anxa2, Cd84, Vav1, Grik1, Erg28, Cd63, Dcn, Bcar1, Fzd2, Pcdhac1, Itpka, Slc22a6, Tox2,
Kcns3, Homer3, Rcsd1, Fgf11, Psd2, Akain1, Bmp4, Lix1, Jaml, Olfm3, Tlr7, Trem2, Ncald, Plp2, Ccr9, Hexb, Reep2, Tnfrsf11b, Csf3r, P2ry6, Ly9, Mprip, Shank2, Tmem179, Bcl11a,
Garnl3, Dnah10, Lyn, Sycp1, Sbk1, Frmpd3, Fbxl22, Slc16a14, Ccdc80, Mafb, Arpc1b, Cpsf4l, Cfap161, Dchs1, Dnah3, Slc17a8, Dnah2, Gpc3, Kcnh3, Necab3, Dlg2, Pi15, Fbln7, Itgax, Bdnf,
Creg1, Adam23, Cxcl16, Slc9a2, Gng4, Kcnmb1, Anks1b, Mmp12, Chst7, Otoa, Slc1a6, Arhgap36, Stil, Slc38a8, Ptprm, B4galnt3, Tmie, Stx1a, Cntn3, Wnt4, Unc93b1, Pde9a, Cep72, Fgd3, Ptprr,
Fam163b, Rac2, Ptprc, Dyrk3, Col1a1, Spi1, Adra2a, Nnat, Sema7a, Clmn, Slc16a6, Tyrobp, Syt6, Col16a1, Opn3, Aldoc, Lrrc36, Colec10, Nr0b2, Coch, Itgb2l, Phyhd1, Npr1, Espn, Hmcn1,
Itgb1bp1, Atp2a3, Clec7a, Cebpa, Adamts9, Lhx1, Kcnmb4, Pde5a, Arhgap31, Col26a1, Chrdl1, Far2, Stab1, Hs3st2, Rgs8, Kcnip4, Cdc20, Cd86, Nuf2, Mamdc2, Xk, Insyn1, Myo10, Satb2, Pcp4,
Fam107b, Bicc1, Atp2b2, Id2, Calhm2, Mex3a, Rbfox1, Lhx5, Npy, Kctd12, Rarres2, Plpp6, Ly86, Tlr2, Atp2a2, Pamr1, Aebp1, Fstl1, Smim1, Corin, Colq, Capn3, Gdpd2, Slc7a11, Inpp4a,
Srl, Srebf1, Cacnb2, Ppp1r17, Cd52, Hs3st4, Col1a2, Sdk1, Creb5, Ptchd4, Tnfrsf1a, Fam222a, Clu, Tuba8, Aspg, Lrrtm3, Adprhl1, Aqp4, Ccno, Rnf19b, Wsb2, Slc20a1, C1qc, Dnah5, Lingo3,
Fam131b, Nexn, Itpr1, Gabbr1, Cd44, Tnc, Fut2b, Lrrc71, Gp1bb, Hes3, Postn, Pcp2, Nab2, Kcnc3, Tgfbr2, Cntnap4, Arhgap26, Mpzl3, Apoe, Lamc2, Spry3, Ldoc1, Mlxipl, Ano3, Ctsh,
Cnksr1, Trim62, Inpp5a, Asph, Adgb, Mtss1, Armh4, Lgals9, Bean1, Rasal1, Irf8, Prkg1, Ttll5, Jun, Gpr26, Casp3, Rspo3, St8sia2, Nell1, Ntng2, Arhgef3, Kcnv2, Adcyap1, Aplnr, Arhgef33,
Slc15a3, Kcna6, Cck, Cd109, C3, Tex261, Cnmd, Mgat5b, Arid5a, Ccn5, Nptx1, Blnk, Calb1, Cyth3, Grid2ip, Stap2, Arhgap45, Lag3, Bmper, Cst7, Cacna1g, Rgs11, Lhpp, Trappc5, Stmnd1,
Galr1, Pld4, Tmem176a, Mycl, Tafa2, Timp1, Cfap57, Nptxr, Ksr2, Col6a2, Fgd2, Cdr1, Hrob, C4b, Fgfbp1, Gbp2b, Saxo4, Havcr2, Pcdh20, Icmt, Rtel1, Wnt3, Rtl5, Mslnl, Serpind1,
Erp29, Kcnip1, Nek2, Myo1f, Dpp10, Ipcef1, Zfp92, Cd70, Rmdn3, Atp6ap1l, Gcnt4, Myoc, Fmod, Spag5, Kalrn, Dab2, Selenos, Bmp8a, Gabbr2, Padi2, Lrrfip1, Gpr63, Gas7, Stac, Bmp6,
Septin11, Phldb2, Atl2, Kcnma1, Gdf11, Dpy19l3, Igfbp5, Ldb2, Castor1, Hpcal1, Samd8, Ppp4r4, Chst8, Aif1, Ccl3, Csf2ra, Ywhah, Slc14a2, Fam78b, Sptssb, Cerk, Camk4, Slc5a1, Apoc1, Morn3,
Igfbp4, Fzd9, Tafa3, Sh2d4b, Plekhd1, Strn3, Lum, Rasl11b, Rora, Ptpn6, Tmprss2, Ngef, Adamts20, Chn2, Rd3l, Nsg1, Hrk, Mroh7, Stk17b, Scn7a, Olfm4, Flnc, Prkcg, Ostn, Calm2,
Igsf10, Cd74, Ecel1, Scn3b, B3gnt5, Polr3k, Gpr34, Sybu, Cpeb1, Etv4, Tpm2, C1qb, Cep76, Pfpl, Agt, Ccdc3, Casq2, Grid2, Ifitm2, Lrp8, Sptbn2, Clstn2, Rorc, Pkp3, Zcchc12,
Csf1r, C1qa, Etv1, Ppm1j, Spns2, Cd37, Eps8l2, Doc2b, Gpr183, Gal3st3, Vstm4, Dner, Slc5a5, Dagla, Cpne6, Igf1, Pik3c2g, Dbndd1, Tspan11, Celsr1, Adcy1, Nog, Pnma2, Cmbl, Prmt8,
Dgkh, Mlph, Gpat2, Bmf, Trabd2b, Agfg2, Ifit3, Basp1, Cpxm2, Lpl, Foxs1, Slc11a1, Adgrv1, Hs3st3a1, Arhgap5, Fgf7, Slitrk4, Gchfr, Camk2a, Gng13, Pcsk6, Zdhhc14, Large1, Cox4i2, Cabp2,
Cox6b2, Lrrc32, Kcnab1, Epor, Dap, Nlrp10, Rag1, Ppp1r16b, Dgkg, Fcer1g, C3ar1, Gfap, Ctss, Pdlim1, Zfhx3, Hk2, Olfml3, Id3, Calb2, Map3k20, Col5a1, Adgrg1, Plppr5, Shisa6, Slc41a3,
Ier5l, Dock8, Cep126, Cst3, Col18a1, Lcp1, Rasal3, Csf2rb2, Rdh11, Hrh3, Cemip, Wiz, Prokr2, Adgre1, St18, Kcnk10, Ankrd33b, Milr1, Mxra7, Hpgds, H2ac19, Rassf9, Mdfi, Zbtb46, Pde1b,
Dusp4, Mrc1, Fam174b, Ch25h, Cx3cr1, Plcb3, Cd14, Il20rb, Strip2, Slc4a1, Tmem200b, Smpx, Rab3d, Rhobtb2, Nckap1l, Megf6, Htr1b, Cd68, Gnao1, Trpc3, Plxdc1, Nbl1, Uts2, Dgkz, Ccdc121rt2,
Dock2, Efemp1
